Organism: Homo sapiens
Source: Harmonizome dataset DeepCoverMOA Drug Mechanisms of Action
Set type: drug perturbation
Association: gene-small molecule associations by differential expression of gene following small molecule perturbation
Measurement: protein expression by mass spectrometry

High expression (99):
KLHL23, HHEX, GALNT5, ADGRF1, HIPK1, ADPRH, ALDH1A3, RUNX2, KIF26A, SEMA7A, SPTBN5, FOSL1, RGPD2, ASB8, TMEM168, ROR1, GDA, ZNF28, VDR, ULK1, SMIM26, RNASEL, ALDH1A2, LMTK2, ALDOA,
SMAD3, SLC16A7, PON3, COQ10B, RXRG, ARHGAP23, ARL14EPL, CPA4, PRAG1, SON, MEAK7, PGBD2, PLXNB1, STC2, BCAR3, GDF15, FASTK, IREB2, ICOSLG, CDK6, DNAL4, SLC38A7, CCDC85B, RGPD8, DONSON,
CCNE2, DEPDC1, RGN, MNX1, LYSMD3, F3, KLF4, DNAJB5, GPR179, SNX19, OSBP2, DHRS3, ASB7, UHMK1, TFPI, YAE1, PJA1, MAST3, ATP9B, GAS6, PRELID3B, ZNF397, HSPBAP1, NR3C1, MLPH,
PLEKHG4, DIPK1A, SGO1, FRK, HELB, CECR2, NEIL1, OPHN1, MBOAT2, ENO1, ZBTB49, ZNF324, SYDE1, PARP9, AZIN1, C11orf68, NRBP2, RBMS2, DMWD, LZTS1, C2CD4C, CENPM, CACNB3, CCND3

Low expression (100):
- LMOD1 (leiomodin 1)
- AHR (aryl hydrocarbon receptor)
- NTHL1 (nth like DNA glycosylase 1)
- PLEKHH2 (pleckstrin homology, MyTH4 and FERM domain containing H2)
- MUTYH (mutY DNA glycosylase)
- PPAT (phosphoribosyl pyrophosphate amidotransferase)
- CISD3 (CDGSH iron sulfur domain 3)
- AGAP2 (ArfGAP with GTPase domain, ankyrin repeat and PH domain 2)
- CIAO3 (cytosolic iron-sulfur assembly component 3)
- SDHB (succinate dehydrogenase complex iron sulfur subunit B)
- ANO8 (anoctamin 8)
- LSM11 (LSM11, U7 small nuclear RNA associated)
- ZNF524 (zinc finger protein 524)
- POLE4 (DNA polymerase epsilon 4, accessory subunit)
- SGSH (N-sulfoglucosamine sulfohydrolase)
- ELP3 (elongator acetyltransferase complex subunit 3)
- SMIM19 (small integral membrane protein 19)
- ENTR1 (endosome associated trafficking regulator 1)
- BBS9 (Bardet-Biedl syndrome 9)
- TMOD1 (tropomodulin 1)
- DDX11 (DEAD/H-box helicase 11)
- GATA2 (GATA binding protein 2)
- DPH1 (diphthamide biosynthesis 1)
- CD99 (CD99 molecule (Xg blood group))
- SLC11A2 (solute carrier family 11 member 2)
- DDX12P (DEAD/H-box helicase 12, pseudogene)
- ZNF431 (zinc finger protein 431)
- METTL17 (methyltransferase like 17)
- PMS2 (PMS1 homolog 2, mismatch repair system component)
- CYP51A1 (cytochrome P450 family 51 subfamily A member 1)
- TESC (tescalcin)
- ZNF57 (zinc finger protein 57)
- POLD1 (DNA polymerase delta 1, catalytic subunit)
- COL13A1 (collagen type XIII alpha 1 chain)
- PKHD1 (PKHD1 ciliary IPT domain containing fibrocystin/polyductin)
- PKHD1L1 (PKHD1 like 1)
- MAP2K5 (mitogen-activated protein kinase kinase 5)
- FECH (ferrochelatase)
- FBF1 (Fas binding factor 1)
- CISD1 (CDGSH iron sulfur domain 1)
- NDUFS8 (NADH:ubiquinone oxidoreductase core subunit S8)
- GLRX5 (glutaredoxin 5)
- RBPJL (recombination signal binding protein for immunoglobulin kappa J region like)
- ZDHHC23 (zDHHC palmitoyltransferase 23)
- PWWP2B (PWWP domain containing 2B)
- POLE (DNA polymerase epsilon, catalytic subunit)
- JOSD1 (Josephin domain containing 1)
- HIPK2 (homeodomain interacting protein kinase 2)
- DUSP6 (dual specificity phosphatase 6)
- HIVEP1 (HIVEP zinc finger 1)
- BCDIN3D (BCDIN3 domain containing RNA methyltransferase)
- CMC4 (C-X9-C motif containing 4)
- COL11A1 (collagen type XI alpha 1 chain)
- NAT9 (N-acetyltransferase 9)
- JAG1 (jagged canonical Notch ligand 1)
- KMT2B (lysine methyltransferase 2B)
- MCRIP1 (MAPK regulated corepressor interacting protein 1)
- SDHC (succinate dehydrogenase complex subunit C)
- PDE2A (phosphodiesterase 2A)
- STYK1 (STY kinase 1)
- PROS1 (protein S)
- PRIM2 (DNA primase subunit 2)
- TSPAN3 (tetraspanin 3)
- MXRA7 (matrix remodeling associated 7)
- ITFG2 (integrin alpha FG-GAP repeat containing 2)
- POLR3F (RNA polymerase III subunit F)
- ANKRD10 (ankyrin repeat domain 10)
- NKAPD1 (NKAP domain containing 1)
- SS18 (SS18 subunit of BAF chromatin remodeling complex)
- SH3BP2 (SH3 domain binding protein 2)
- APOLTP (apolipoprotein lipid transfer particle homolog)
- FDXACB1 (ferredoxin-fold anticodon binding domain containing 1)
- GPRC5B (G protein-coupled receptor class C group 5 member B)
- CEP70 (centrosomal protein 70)
- DPH2 (diphthamide biosynthesis 2)
- TTC9 (tetratricopeptide repeat domain 9)
- FDX1 (ferredoxin 1)
- NCOR1 (nuclear receptor corepressor 1)
- CISD2 (CDGSH iron sulfur domain 2)
- N4BP2L2 (NEDD4 binding protein 2 like 2)
- TMSB10 (thymosin beta 10)
- CTHRC1 (collagen triple helix repeat containing 1)
- SNTB1 (syntrophin beta 1)
- NF1 (neurofibromin 1)
- BANF1 (barrier to autointegration nuclear assembly factor 1)
- CPPED1 (calcineurin like phosphoesterase domain containing 1)
- AURKAIP1 (aurora kinase A interacting protein 1)
- LGALS1 (galectin 1)
- SDHA (succinate dehydrogenase complex flavoprotein subunit A)
- STING1 (stimulator of interferon response cGAMP interactor 1)
- ERH (ERH mRNA splicing and mitosis factor)
- RNF19A (ring finger protein 19A, RBR E3 ubiquitin protein ligase)
- SLC25A39 (solute carrier family 25 member 39)
- MED10 (mediator complex subunit 10)
- DEGS1 (delta 4-desaturase, sphingolipid 1)
- SIGIRR (single Ig and TIR domain containing)
- ABCE1 (ATP binding cassette subfamily E member 1)
- DTD2 (D-aminoacyl-tRNA deacylase 2)
- DAD1 (defender against cell death 1)
- ELP2 (elongator acetyltransferase complex subunit 2)

Set: 4EGI-1
Link: https://pubchem.ncbi.nlm.nih.gov/compound/5717952
